# BRD-K72414522_AZD-5438_HA1E_24_h_1.11_um

Organism: Homo sapiens
Source: Harmonizome dataset LINCS L1000 CMAP Signatures of Differentially Expressed Genes for Small Molecules
Set type: small molecule perturbation
Association: gene-small molecule associations by differential expression of gene following small molecule perturbation
Measurement: gene expression by L1000 assay

Increased expression (86):
- 1060P11.3
- ACO2 (aconitase 2)
- ADCY3 (adenylate cyclase 3)
- ADGRL2 (adhesion G protein-coupled receptor L2)
- AHCY (adenosylhomocysteinase)
- AHNAK2 (AHNAK nucleoprotein 2)
- APOE (apolipoprotein E)
- ARL4C (ARF like GTPase 4C)
- BST2 (bone marrow stromal cell antigen 2)
- CCND1 (cyclin D1)
- CHGB (chromogranin B)
- CLU (clusterin)
- COL18A1 (collagen type XVIII alpha 1 chain)
- CPB1 (carboxypeptidase B1)
- CYB561 (cytochrome b561)
- DACH1 (dachshund family transcription factor 1)
- DALRD3 (DALR anticodon binding domain containing 3)
- DEFB1 (defensin beta 1)
- ENO2 (enolase 2)
- ENOSF1 (enolase superfamily member 1)
- EREG (epiregulin)
- FBXW7 (F-box and WD repeat domain containing 7)
- GDPD5 (glycerophosphodiester phosphodiesterase domain containing 5)
- GGCT (gamma-glutamylcyclotransferase)
- GGT1 (gamma-glutamyltransferase 1)
- GPC1 (glypican 1)
- GPI (glucose-6-phosphate isomerase)
- HOOK2 (hook microtubule tethering protein 2)
- HSPA1A (heat shock protein family A (Hsp70) member 1A)
- HSPA6 (heat shock protein family A (Hsp70) member 6)
- HSPD1 (heat shock protein family D (Hsp60) member 1)
- HSPH1 (heat shock protein family H (Hsp110) member 1)
- ITPR1 (inositol 1,4,5-trisphosphate receptor type 1)
- ITPR3 (inositol 1,4,5-trisphosphate receptor type 3)
- KANK2 (KN motif and ankyrin repeat domains 2)
- L1CAM (L1 cell adhesion molecule)
- LAMA5 (laminin subunit alpha 5)
- LAMB2 (laminin subunit beta 2)
- LGALS3BP (galectin 3 binding protein)
- LOC100505650
- LRPPRC (leucine rich pentatricopeptide repeat containing)
- LRRN3 (leucine rich repeat neuronal 3)
- MFHAS1 (multifunctional ROCO family signaling regulator 1)
- MTCL1 (microtubule crosslinking factor 1)
- MUC16 (mucin 16, cell surface associated)
- NFIB (nuclear factor I B)
- NPDC1 (neural proliferation, differentiation and control 1)
- NPY1R (neuropeptide Y receptor Y1)
- NRCAM (neuronal cell adhesion molecule)
- NSMF (NMDA receptor synaptonuclear signaling and neuronal migration factor)
- NUP210 (nucleoporin 210)
- OBSL1 (obscurin like cytoskeletal adaptor 1)
- P4HTM (prolyl 4-hydroxylase, transmembrane)
- PDXK (pyridoxal kinase)
- PMP22 (peripheral myelin protein 22)
- PNP (purine nucleoside phosphorylase)
- PRKCD (protein kinase C delta)
- PRR7 (proline rich 7, synaptic)
- PRSS3 (serine protease 3)
- PTPRN2 (protein tyrosine phosphatase receptor type N2)
- PTPRO (protein tyrosine phosphatase receptor type O)
- RAB31 (RAB31, member RAS oncogene family)
- RARRES2 (retinoic acid receptor responder 2)
- RPS6KA1 (ribosomal protein S6 kinase A1)
- RRAGD (Ras related GTP binding D)
- SCARB2 (scavenger receptor class B member 2)
- SCG2 (secretogranin II)
- SDC4 (syndecan 4)
- SEL1L3 (SEL1L family member 3)
- SHOX2 (SHOX homeobox 2)
- SLC16A3 (solute carrier family 16 member 3)
- SLC39A8 (solute carrier family 39 member 8)
- SLC67A1 (solute carrier family 67 member 1)
- SNX11 (sorting nexin 11)
- SON (SON DNA and RNA binding protein)
- SOX9 (SRY-box transcription factor 9)
- SPATA20 (spermatogenesis associated 20)
- SPTAN1 (spectrin alpha, non-erythrocytic 1)
- TKT (transketolase)
- TMEM176B (transmembrane protein 176B)
- TMEM97 (transmembrane protein 97)
- TNFSF13 (TNF superfamily member 13)
- TPP1 (tripeptidyl peptidase 1)
- TSPAN8 (tetraspanin 8)
- UBE2G2 (ubiquitin conjugating enzyme E2 G2)
- WASF3 (WASP family member 3)

Decreased expression (147):
- ACAT2 (acetyl-CoA acetyltransferase 2)
- ACSL3 (acyl-CoA synthetase long chain family member 3)
- ADI1 (acireductone dioxygenase 1)
- APOD (apolipoprotein D)
- AQP3 (aquaporin 3 (Gill blood group))
- ASNS (asparagine synthetase (glutamine-hydrolyzing))
- ASPM (assembly factor for spindle microtubules)
- AURKA (aurora kinase A)
- AZGP1 (alpha-2-glycoprotein 1, zinc-binding)
- BCL11A (BCL11 transcription factor A)
- BTG1 (BTG anti-proliferation factor 1)
- C1orf116 (chromosome 1 open reading frame 116)
- C6orf62 (chromosome 6 open reading frame 62)
- CAV1 (caveolin 1)
- CCDC92 (coiled-coil domain containing 92)
- CCL2 (C-C motif chemokine ligand 2)
- CCNA2 (cyclin A2)
- CD55 (CD55 molecule (Cromer blood group))
- CD59 (CD59 molecule (CD59 blood group))
- CD9 (CD9 molecule)
- CDC25C (cell division cycle 25C)
- CDCA3 (cell division cycle associated 3)
- CDKN3 (cyclin dependent kinase inhibitor 3)
- CEACAM8 (CEA cell adhesion molecule 8)
- CEMIP (cell migration inducing hyaluronidase 1)
- CENPA (centromere protein A)
- CEP70 (centrosomal protein 70)
- CFLAR (CASP8 and FADD like apoptosis regulator)
- CILP (cartilage intermediate layer protein)
- CITED2 (Cbp/p300 interacting transactivator with ED-rich tail 2)
- CKAP4 (cytoskeleton associated protein 4)
- CLC (Charcot-Leyden crystal galectin)
- CNN3 (calponin 3)
- COL1A1 (collagen type I alpha 1 chain)
- CREB1 (cAMP responsive element binding protein 1)
- CSGALNACT1 (chondroitin sulfate N-acetylgalactosaminyltransferase 1)
- CTH (cystathionine gamma-lyase)
- CXCL8 (C-X-C motif chemokine ligand 8)
- CYP1A1 (cytochrome P450 family 1 subfamily A member 1)
- CYP1B1 (cytochrome P450 family 1 subfamily B member 1)
- DCN (decorin)
- DEFA4 (defensin alpha 4)
- DENND1B (DENN domain containing 1B)
- DEPP1 (DEPP autophagy regulator 1)
- DLC1 (DLC1 Rho GTPase activating protein)
- DLGAP5 (DLG associated protein 5)
- EAPP (E2F associated phosphoprotein)
- EIF5A (eukaryotic translation initiation factor 5A)
- FABP4 (fatty acid binding protein 4)
- FABP5 (fatty acid binding protein 5)
- FABP7 (fatty acid binding protein 7)
- FDFT1 (farnesyl-diphosphate farnesyltransferase 1)
- FOXO4 (forkhead box O4)
- FST (follistatin)
- GSTA1 (glutathione S-transferase alpha 1)
- H1-10 (H1.10 linker histone)
- H2AZ2 (H2A.Z variant histone 2)
- HAPLN1 (hyaluronan and proteoglycan link protein 1)
- HHEX (hematopoietically expressed homeobox)
- HLA-DQA1 (major histocompatibility complex, class II, DQ alpha 1)
- HMGB3 (high mobility group box 3)
- HMGCR (3-hydroxy-3-methylglutaryl-CoA reductase)
- HMGCS1 (3-hydroxy-3-methylglutaryl-CoA synthase 1)
- HMMR (hyaluronan mediated motility receptor)
- ICAM1 (intercellular adhesion molecule 1)
- ID4 (inhibitor of DNA binding 4)
- IDI1 (isopentenyl-diphosphate delta isomerase 1)
- IER3 (immediate early response 3)
- IFIT1 (interferon induced protein with tetratricopeptide repeats 1)
- IGFBP3 (insulin like growth factor binding protein 3)
- IGFBP5 (insulin like growth factor binding protein 5)
- IGHM (immunoglobulin heavy constant mu)
- IL7R (interleukin 7 receptor)
- INHBA (inhibin subunit beta A)
- INSIG1 (insulin induced gene 1)
- ISOC1 (isochorismatase domain containing 1)
- JARID2 (jumonji and AT-rich interaction domain containing 2)
- KIF14 (kinesin family member 14)
- KIF20A (kinesin family member 20A)
- KIF23 (kinesin family member 23)
- KLF2 (KLF transcription factor 2)
- KRT14 (keratin 14)
- KRT5 (keratin 5)
- LDLR (low density lipoprotein receptor)
- LOC100129361
- MAN1A1 (mannosidase alpha class 1A member 1)
- MARCHF3 (membrane associated ring-CH-type finger 3)
- MARCHF8 (membrane associated ring-CH-type finger 8)
- MARCKSL1 (MARCKS like 1)
- MIR22HG (MIR22 host gene)
- MOK (MOK protein kinase)
- MS4A3 (membrane spanning 4-domains A3)
- MSMB (microseminoprotein beta)
- MTSS1 (MTSS I-BAR domain containing 1)
- MYCL (MYCL proto-oncogene, bHLH transcription factor)
- NDC80 (NDC80 kinetochore complex component)
- NDN (necdin, MAGE family member)
- NEK2 (NIMA related kinase 2)
- NKX3-1 (NK3 homeobox 1)
- NR1D2 (nuclear receptor subfamily 1 group D member 2)
- OSBPL8 (oxysterol binding protein like 8)
- PDE4B (phosphodiesterase 4B)
- PDGFA (platelet derived growth factor subunit A)
- PLK1 (polo like kinase 1)
- PLK2 (polo like kinase 2)
- PNRC1 (proline rich nuclear receptor coactivator 1)
- PSAT1 (phosphoserine aminotransferase 1)
- PSRC1 (proline and serine rich coiled-coil 1)
- PTPRZ1 (protein tyrosine phosphatase receptor type Z1)
- PTTG1 (PTTG1 regulator of sister chromatid separation, securin)
- RAP2B (RAP2B, member of RAS oncogene family)
- RASA1 (RAS p21 protein activator 1)
- RGCC (regulator of cell cycle)
- SCGB1D2 (secretoglobin family 1D member 2)
- SCRG1 (stimulator of chondrogenesis 1)
- SERPINB2 (serpin family B member 2)
- SERPINB5 (serpin family B member 5)
- SERPINE1 (serpin family E member 1)
- SERPINE2 (serpin family E member 2)
- SGK1 (serum/glucocorticoid regulated kinase 1)
- SLC26A2 (solute carrier family 26 member 2)
- SLC30A1 (solute carrier family 30 member 1)
- SLC38A2 (solute carrier family 38 member 2)
- SNAI2 (snail family transcriptional repressor 2)
- SQLE (squalene epoxidase)
- SSR1 (signal sequence receptor subunit 1)
- ST3GAL5 (ST3 beta-galactoside alpha-2,3-sialyltransferase 5)
- SYNCRIP (synaptotagmin binding cytoplasmic RNA interacting protein)
- TAX1BP3 (Tax1 binding protein 3)
- TCF4 (transcription factor 4)
- TCN1 (transcobalamin 1)
- TENT5A (terminal nucleotidyltransferase 5A)
- TENT5C (terminal nucleotidyltransferase 5C)
- TGFBI (transforming growth factor beta induced)
- TLE4 (TLE family member 4, transcriptional corepressor)
- TMEM123 (transmembrane protein 123)
- TOP2A (DNA topoisomerase II alpha)
- TP63 (tumor protein p63)
- TPM1 (tropomyosin 1)
- TTK (TTK protein kinase)
- TUBB2A (tubulin beta 2A class IIa)
- TXNDC9 (thioredoxin domain containing 9)
- USP7 (ubiquitin specific peptidase 7)
- VTCN1 (V-set domain containing T cell activation inhibitor 1)
- WTAP (WT1 associated protein)
- YBX3 (Y-box binding protein 3)
- ZBTB18 (zinc finger and BTB domain containing 18)
